CPC014 HT29 6H-BRD-K56343971-10.0
Homo sapiens, Enrichr library LINCS L1000 Chem Pert

Set type: genes differentially expressed after treatment with a drug or compound
Resource: https://clue.io/

Up-regulated or higher (75):
- ACO2 (aconitase 2)
- ACOX1 (acyl-CoA oxidase 1)
- ADH5 (alcohol dehydrogenase 5 (class III), chi polypeptide)
- AKAP13 (A-kinase anchoring protein 13)
- APOOL (apolipoprotein O like)
- ASRGL1 (asparaginase and isoaspartyl peptidase 1)
- ATXN2L (ataxin 2 like)
- BAIAP3 (BAI1 associated protein 3)
- BTF3P11 (basic transcription factor 3 pseudogene 11)
- C2CD5 (C2 calcium dependent domain containing 5)
- CAPN6 (calpain 6)
- CBLL1 (Cbl proto-oncogene like 1)
- CCL25 (C-C motif chemokine ligand 25)
- CCNC (cyclin C)
- CDC14A (cell division cycle 14A)
- CENPN (centromere protein N)
- CEP104 (centrosomal protein 104)
- CGA (glycoprotein hormones, alpha polypeptide)
- CRB1 (crumbs cell polarity complex component 1)
- CREBBP (CREB binding lysine acetyltransferase)
- CRYZ (crystallin zeta)
- CYP1A2 (cytochrome P450 family 1 subfamily A member 2)
- CYP2W1 (cytochrome P450 family 2 subfamily W member 1)
- DHRS12 (dehydrogenase/reductase 12)
- DTL (denticleless E3 ubiquitin protein ligase adapter)
- DYNC1LI2 (dynein cytoplasmic 1 light intermediate chain 2)
- EBP (EBP cholestenol delta-isomerase)
- ECE2 (endothelin converting enzyme 2)
- ELAVL1 (ELAV like RNA binding protein 1)
- FLNA (filamin A)
- FLT1 (fms related receptor tyrosine kinase 1)
- FZD9 (frizzled class receptor 9)
- GAP43 (growth associated protein 43)
- GFPT1 (glutamine--fructose-6-phosphate transaminase 1)
- GNAO1 (G protein subunit alpha o1)
- GREM1 (gremlin 1, DAN family BMP antagonist)
- GRID2 (glutamate ionotropic receptor delta type subunit 2)
- GRK6 (G protein-coupled receptor kinase 6)
- HK1 (hexokinase 1)
- HOXA2 (homeobox A2)
- IDUA (alpha-L-iduronidase)
- INTS9 (integrator complex subunit 9)
- JUN (Jun proto-oncogene, AP-1 transcription factor subunit)
- KLRC3 (killer cell lectin like receptor C3)
- L1CAM (L1 cell adhesion molecule)
- LONP2 (lon peptidase 2, peroxisomal)
- MAPKBP1 (mitogen-activated protein kinase binding protein 1)
- MIIP (migration and invasion inhibitory protein)
- MNAT1 (MNAT1 component of CDK activating kinase)
- MSX1 (msh homeobox 1)
- NRP2 (neuropilin 2)
- OXA1L (OXA1L mitochondrial inner membrane insertase)
- PLXDC1 (plexin domain containing 1)
- PLXNA1 (plexin A1)
- PODXL (podocalyxin like)
- PPP1R14B (protein phosphatase 1 regulatory inhibitor subunit 14B)
- RAB2A (RAB2A, member RAS oncogene family)
- RETREG2 (reticulophagy regulator family member 2)
- RFX1 (regulatory factor X1)
- RIMS2 (regulating synaptic membrane exocytosis 2)
- RNASEH2A (ribonuclease H2 subunit A)
- SLC22A1 (solute carrier family 22 member 1)
- SLC38A7 (solute carrier family 38 member 7)
- SLC3A2 (solute carrier family 3 member 2)
- SNCA (synuclein alpha)
- SOD2 (superoxide dismutase 2)
- SPATA6 (spermatogenesis associated 6)
- SPN (sialophorin)
- SPPL2B (signal peptide peptidase like 2B)
- SSTR3 (somatostatin receptor 3)
- SYNE2 (spectrin repeat containing nuclear envelope protein 2)
- TRAM2 (translocation associated membrane protein 2)
- TRIM13 (tripartite motif containing 13)
- UBAP2L (ubiquitin associated protein 2 like)
- WBP1L (WW domain binding protein 1 like)

Down-regulated or lower (92):
- AADAC (arylacetamide deacetylase)
- ABCF1 (ATP binding cassette subfamily F member 1)
- ABHD2 (abhydrolase domain containing 2, acylglycerol lipase)
- ABHD6 (abhydrolase domain containing 6, acylglycerol lipase)
- AIMP2 (aminoacyl tRNA synthetase complex interacting multifunctional protein 2)
- AKR1B1 (aldo-keto reductase family 1 member B)
- ALX3 (ALX homeobox 3)
- AMACR (alpha-methylacyl-CoA racemase)
- ANXA11 (annexin A11)
- AP1M2 (adaptor related protein complex 1 subunit mu 2)
- APOBR (apolipoprotein B receptor)
- ARHGAP33 (Rho GTPase activating protein 33)
- ARHGAP35 (Rho GTPase activating protein 35)
- ARPC2 (actin related protein 2/3 complex subunit 2)
- ATP2B1 (ATPase plasma membrane Ca2+ transporting 1)
- ATP2C1 (ATPase secretory pathway Ca2+ transporting 1)
- BAHCC1 (BAH domain and coiled-coil containing 1)
- BATF (basic leucine zipper ATF-like transcription factor)
- BCLAF1 (BCL2 associated transcription factor 1)
- BHLHE40 (basic helix-loop-helix family member e40)
- BMP1 (bone morphogenetic protein 1)
- BZW1 (basic leucine zipper and W2 domains 1)
- C6orf47 (chromosome 6 open reading frame 47)
- CA4 (carbonic anhydrase 4)
- CARMIL1 (capping protein regulator and myosin 1 linker 1)
- CBFA2T2 (CBFA2/RUNX1 partner transcriptional co-repressor 2)
- CCDC40 (coiled-coil domain 40 molecular ruler complex subunit)
- CCHCR1 (coiled-coil alpha-helical rod protein 1)
- CCL5 (C-C motif chemokine ligand 5)
- CCNF (cyclin F)
- CCR9 (C-C motif chemokine receptor 9)
- CDC40 (cell division cycle 40)
- CDK5RAP3 (CDK5 regulatory subunit associated protein 3)
- CHMP1B (charged multivesicular body protein 1B)
- CHMP6 (charged multivesicular body protein 6)
- CNTRL (centriolin)
- COBLL1 (cordon-bleu WH2 repeat protein like 1)
- COLGALT2 (collagen beta(1-O)galactosyltransferase 2)
- CPOX (coproporphyrinogen oxidase)
- CTTN (cortactin)
- DDIT4 (DNA damage inducible transcript 4)
- DHRS9 (dehydrogenase/reductase 9)
- DNASE1L1 (deoxyribonuclease 1 like 1)
- DOC2B (double C2 domain beta)
- DPP6 (dipeptidyl peptidase like 6)
- DR1 (down-regulator of transcription 1)
- DSG2 (desmoglein 2)
- EDA (ectodysplasin A)
- EED (embryonic ectoderm development)
- EHMT1 (euchromatic histone lysine methyltransferase 1)
- EIF2B3 (eukaryotic translation initiation factor 2B subunit gamma)
- EIF4E2 (eukaryotic translation initiation factor 4E family member 2)
- EML3 (EMAP like 3)
- EN1 (engrailed homeobox 1)
- EPHA3 (EPH receptor A3)
- EPO (erythropoietin)
- EXTL3 (exostosin like glycosyltransferase 3)
- FAM13A (family with sequence similarity 13 member A)
- FAM149B1 (family with sequence similarity 149 member B1)
- FAM153A (family with sequence similarity 153 member A)
- FBP2 (fructose-bisphosphatase 2)
- FGF5 (fibroblast growth factor 5)
- FKBP4 (FKBP prolyl isomerase 4)
- GABRE (gamma-aminobutyric acid type A receptor subunit epsilon)
- GART (phosphoribosylglycinamide formyltransferase, phosphoribosylglycinamide synthetase, phosphoribosylaminoimidazole synthetase)
- GNA11 (G protein subunit alpha 11)
- GRM2 (glutamate metabotropic receptor 2)
- H3C12 (H3 clustered histone 12)
- H4C4 (H4 clustered histone 4)
- HCN2 (hyperpolarization activated cyclic nucleotide gated potassium and sodium channel 2)
- HDAC6 (histone deacetylase 6)
- HEBP1 (heme binding protein 1)
- HGFAC (HGF activator)
- HLA-DRA (major histocompatibility complex, class II, DR alpha)
- HNRNPAB (heterogeneous nuclear ribonucleoprotein A/B)
- IFNA2 (interferon alpha 2)
- IL4R (interleukin 4 receptor)
- JPT2 (Jupiter microtubule associated homolog 2)
- KLHL21 (kelch like family member 21)
- LAMA3 (laminin subunit alpha 3)
- LDAH (lipid droplet associated hydrolase)
- LHX1 (LIM homeobox 1)
- MRPL19 (mitochondrial ribosomal protein L19)
- MSH6 (mutS homolog 6)
- NALF1 (NALCN channel auxiliary factor 1)
- NAXD (NAD(P)HX dehydratase)
- NPR2 (natriuretic peptide receptor 2)
- SESN1 (sestrin 1)
- SH3BP5 (SH3 domain binding protein 5)
- SMNDC1 (survival motor neuron domain containing 1)
- TNIP1 (TNFAIP3 interacting protein 1)
- UBE3C (ubiquitin protein ligase E3C)
